Organism: Homo sapiens
Source: Enrichr library LINCS L1000 Chem Pert Consensus Sigs
Set type: genes differentially expressed after treatment with a drug or compound
Resource: https://maayanlab.cloud/sigcom-lincs/#/Download

Up-regulated or higher (248):
RRAD, MAFB, RYR1, GAPDH, CYB5A, SQOR, CFD, SLC43A3, HMGN3, MT1M, MGLL, CSTA, SCNN1A, BCL6, IFITM1, FMO2, FAR2, BHMT, TKT, NFIL3, PKP2, TGFBR2, GPRC5A, GADD45B, CAV2,
AKAP12, SYNE2, SHMT1, ALCAM, NXN, HBB, SPRR1B, YTHDF1, MTHFD1, MB, NAT1, ABLIM3, JADE2, PROS1, SFTPC, ADIRF, CRYAB, SLC19A2, MALL, COQ8A, CA4, TIMP3, SCGB1A1, DEPP1, CASP1,
BRCA1, F3, VAMP8, GLDC, SPRY1, FAM107A, TSC22D3, PFKFB3, C1R, SIK1, LYVE1, ALPL, SLCO4C1, GRB14, PPL, SLC39A8, LYPLA1, MS4A4A, CHST15, FLRT3, CPM, CRIP1, ADH1B, CP, KHDRBS3,
ATP1A2, GOLT1B, SFTPA2, ITSN1, SOD2, SCEL, DBI, SFTPB, MKNK2, SFTPD, TIMP4, ACADL, BDH1, P2RY2, ATP1A1, NFKBIA, NNMT, CD163, MCM2, ACSL1, MSRB1, ECHDC3, CRISPLD2, COBLL1, MUC1,
FOSB, TLE1, C3, MYH10, CAV1, FHL1, TWIST1, GLYAT, TRIM29, MME, DDIT4, TMEM45A, RASSF4, WFDC2, AQP3, SLA, UGT2B28, DHCR24, GPX3, VSIG4, PSMA7, SELENOW, KLF6, HEBP2, TNFAIP3,
KRT6B, PRKAR2B, VWF, INSR, AKR1C2, MT1X, S100A8, MEF2C, AREG, PER1, HILPDA, CLEC3B, AOC3, MT1E, EIF1AY, CAVIN2, STUB1, SDC1, LYRM1, FBLN1, DTX4, PLAAT3, SNRNP25, PDGFRL, CLIC5,
SERPINF1, EMP2, CYP4B1, AHNAK2, MTUS1, HPGD, ALOX15B, AKR1C1, DHRS9, JPT1, SYBU, ZBED2, OPHN1, LPCAT1, HK1, RARRES2, LPL, ADCY9, TMEM243, DCN, ADGRF5, CBS, LAMA3, RREB1, EHD2,
ASS1, MCL1, PDK4, SORBS3, CELF2, TIMM8B, S100A9, CD36, DUSP1, PDZD2, AMPD1, FABP7, PRKCD, RGS1, HOPX, DMAC2L, FKBP5, GLUL, MSLN, FOXO3, FPR1, EAF2, KRT6A, AOX1, FXYD1,
AKR1C3, TMT1A, LMO3, MYO1B, NDNF, IGF1, PDLIM1, CAPN1, F13A1, SORBS1, HCLS1, STOM, RGCC, RHOB, CXCL14, ZW10, ZBTB16, NMU, CEACAM6, CASP2, PELI1, PEX11A, CCNF, ABCA3, SRD5A1,
CEBPD, SERPINE1, CD14, DPYSL2, MAOA, TNNC1, MCM5, RGS2, NEBL, PCNA, PON3, APOLD1, TREM1, GINS2, CD93, KLF9, SLPI, NAMPT, MRPL57, ZFP36, CFH, PCK2, PLIN2

Down-regulated or lower (246):
SRC, SERPINE2, SUPV3L1, WIF1, NR2F1, NFATC3, GJB1, GLS, MAP7, NFASC, SH3BP4, BEX1, TNPO1, CSGALNACT1, BAG2, IL11, SMARCA1, ADAM19, CA11, ROBO1, PRKACB, TM4SF1, KCNN4, COLEC12, SEMA3C,
CYP1B1, MAGEA12, GNAS, BTN3A3, ARID4B, LIMA1, MRPS16, HMGCS2, SLC14A1, PNMA1, PAWR, ASF1A, SOX9, PDLIM7, MAGEA6, ATXN1, GEM, PTN, HOXC6, PLA2G7, ITGB7, SSH1, GIMAP4, SYNM, HMGN4,
CTSL, CD1E, IFI44L, TARP, TFF3, STC2, NTRK2, RGS4, FOSL1, GALNT12, RTP4, ITGAV, LY75, CCL2, HMGA1, LRIG1, GATA6, BTBD3, DDAH1, OLFM4, CCN2, KLHL21, GNG12, PEG3, CXCL10,
LMO4, DLX2, IGFBP5, ID2, RUNX3, TRIM2, MMP12, EFHD2, CD8A, MMP7, PRKCA, RDH11, FMOD, RFK, IGFBP3, FEZ2, YES1, PRKCB, MAF, CSRP1, NAP1L3, CCR5, CDK17, SLC7A11, GABRP,
PRAME, LEF1, PTPRN2, PDGFA, VCAM1, RASGRP1, MED1, OAS2, HLA-DQA1, CCR1, HSPA1A, ZNF83, ESR1, MDK, SFRP1, CXCL13, GSDMB, SMAD7, FZD2, MICAL2, ESM1, QPCT, WLS, HNMT, SORBS2,
PENK, XCL1, GSTM3, WSB2, NEK7, KLRK1, TMEM158, SORL1, SST, UCHL1, SYNJ2, HAPLN1, RAP1GAP, MEIS2, PDZRN3, XYLT1, CLU, ADAMDEC1, ATP10D, LGALS2, ITGAL, SERPINI1, CD1B, CXCL1, INHBA,
LCK, HEPH, DOCK10, NAV3, CD3E, CD44, ZNF415, COL1A1, CCL8, TRIB2, QSOX1, CNN1, EFHD1, WNT5A, FGF13, TBL1X, MLLT11, DUSP4, SLC44A4, TWF1, ERBIN, IKBKE, TOX3, TSPAN8, COL4A5,
LGR5, PROM1, LPXN, STAP1, CCL19, SMURF2, IFI44, GPRASP1, CST7, DKK1, KCTD5, CREB3L1, ID4, NTS, CD2, HMOX1, DAP, SQSTM1, STK32B, GNA11, PDGFRA, LIMCH1, CHI3L2, GZMA, COL5A2,
ARL8B, GRIA2, MMP1, CALR, COL1A2, PCP4, MUC13, TBX3, KIF5B, VTCN1, CX3CR1, TGFBI, TRPS1, ITK, ATP9A, HOXB2, CNN3, CD8B, LBH, AMIGO2, GPM6A, FHL2, NPY, MAGEA3, PBX1,
HAS2, CHI3L1, GREM1, DLK1, TLR4, MOSPD1, GDF15, ANXA10, TGIF1, ISG15, ENC1, PLAC8, PLPPR1, RNF167, MARCKSL1, CXCL11, IER3, LIF, IL2RB, GALNT7, SPOCK1

Set: Beclomethasone-Dipropionate
